# STX-0119

Organism: Homo sapiens
Source: Harmonizome dataset DeepCoverMOA Drug Mechanisms of Action
Set type: drug perturbation
Association: gene-small molecule associations by differential expression of gene following small molecule perturbation
Measurement: protein expression by mass spectrometry

High expression (100):
GPR161 TEN1 KMT2B FAM13A ADCY10 PIP5K1A MARCHF7 CEP295 RUNDC1 RND3 MIER2 CEP128 ANKRD13B ZC3H12C RAD9A SUPT3H BRF2 SSH2 JOSD1 FBXO45 BAIAP2 GALNT5 ELL3 TCP11L1 BICRA
HGH1 TATDN2 ZNF264 KIAA0753 ZNF7 HERPUD1 MAP4K4 YY1AP1 SYK UNC13C CLUH NDUFAB1 CCAR2 N4BP2L2 CDKN1A TTC7A PRICKLE3 BTBD3 HEATR5A ARMCX5 KIFC3 PPP2R3A FBXL8 RAB27B VPS37C
ZNF76 UNC13D CCDC18 ZFP36L1 UCHL5 BAK1 SH2B1 KLF5 NAB1 ABCA13 NABP1 CEBPZOS PLEKHF1 DUOX1 CEP63 ZNF367 PRKCH ZNF267 RAC3 MDK ROS1 TAF1B ALS2CL ZNF670 LIN7A
ITPKB WDR19 HEMK2 ITFG2 ZFYVE26 RPGR COMMD3-BMI1 IL17RA DNPH1 TICRR CDCA7 TMEM175 CCDC73 PAFAH1B2 GLT8D2 DNAH14 SEMA7A PARP9 ANKRD12 YOD1 GKAP1 DTNA FOXRED2 DOLPP1 CGRRF1

Low expression (97):
- EME1 (essential meiotic structure-specific endonuclease 1)
- SH2B3 (SH2B adaptor protein 3)
- CKS1B (CDC28 protein kinase regulatory subunit 1B)
- FKBP1A (FKBP prolyl isomerase 1A)
- MYO3A (myosin IIIA)
- KHNYN (KH and NYN domain containing)
- MYORG (myogenesis regulating glycosidase)
- SNRPC (small nuclear ribonucleoprotein polypeptide C)
- ENO1 (enolase 1)
- TMT1A (thiol methyltransferase 1A)
- BCL9 (BCL9 transcription coactivator)
- RERE (arginine-glutamic acid dipeptide repeats)
- CCDC82 (coiled-coil domain containing 82)
- UVRAG (UV radiation resistance associated)
- ATXN1L (ataxin 1 like)
- CYP4F22 (cytochrome P450 family 4 subfamily F member 22)
- CHSY3 (chondroitin sulfate synthase 3)
- TMEM51 (transmembrane protein 51)
- ZDHHC18 (zDHHC palmitoyltransferase 18)
- CACNA2D2 (calcium voltage-gated channel auxiliary subunit alpha2delta 2)
- HSPE1 (heat shock protein family E (Hsp10) member 1)
- MCM8 (minichromosome maintenance 8 homologous recombination repair factor)
- GTF2A1 (general transcription factor IIA subunit 1)
- BLOC1S3 (biogenesis of lysosomal organelles complex 1 subunit 3)
- HYCC2 (hyccin PI4KA lipid kinase complex subunit 2)
- ZYX (zyxin)
- FUNDC1 (FUN14 domain containing 1)
- S100A14 (S100 calcium binding protein A14)
- NRBF2 (nuclear receptor binding factor 2)
- TPM4 (tropomyosin 4)
- SERINC1 (serine incorporator 1)
- RASSF8 (Ras association domain family member 8)
- NDFIP1 (Nedd4 family interacting protein 1)
- CKS2 (CDC28 protein kinase regulatory subunit 2)
- RMI2 (RecQ mediated genome instability 2)
- CD58 (CD58 molecule)
- MAP3K9 (mitogen-activated protein kinase kinase kinase 9)
- FBXO41 (F-box protein 41)
- PYGO2 (pygopus family PHD finger 2)
- ATL1 (atlastin GTPase 1)
- COL14A1 (collagen type XIV alpha 1 chain)
- GET1 (guided entry of tail-anchored proteins factor 1)
- CLDN3 (claudin 3)
- COX10 (cytochrome c oxidase assembly factor heme A:farnesyltransferase COX10)
- OSTM1 (osteoclastogenesis associated transmembrane protein 1)
- BAG3 (BAG cochaperone 3)
- TMCO6 (transmembrane and coiled-coil domains 6)
- NEBL (nebulette)
- PVR (PVR cell adhesion molecule)
- MID1IP1 (MID1 interacting protein 1)
- DGKH (diacylglycerol kinase eta)
- PET117 (PET117 cytochrome c oxidase chaperone)
- TMOD1 (tropomodulin 1)
- KLK6 (kallikrein related peptidase 6)
- RAMAC (RNA guanine-7 methyltransferase activating subunit)
- FAM89A (family with sequence similarity 89 member A)
- SF3B4 (splicing factor 3b subunit 4)
- IKBKG (inhibitor of nuclear factor kappa B kinase regulatory subunit gamma)
- MAPK7 (mitogen-activated protein kinase 7)
- SHPRH (SNF2 histone linker PHD RING helicase)
- PKD2 (polycystin 2, transient receptor potential cation channel)
- SLC1A1 (solute carrier family 1 member 1)
- PSMB10 (proteasome 20S subunit beta 10)
- FZR1 (fizzy and cell division cycle 20 related 1)
- SPIRE1 (spire type actin nucleation factor 1)
- RTL6 (retrotransposon Gag like 6)
- PACS2 (phosphofurin acidic cluster sorting protein 2)
- CCDC85B (coiled-coil domain containing 85B)
- RASSF2 (Ras association domain family member 2)
- PRIMPOL (primase and DNA directed polymerase)
- OASL (2'-5'-oligoadenylate synthetase like)
- DERPC (DERPC proline and glycine rich nuclear protein)
- CPEB2 (cytoplasmic polyadenylation element binding protein 2)
- MCRIP1 (MAPK regulated corepressor interacting protein 1)
- LYSMD2 (LysM domain containing 2)
- ZNF430 (zinc finger protein 430)
- ATP9A (ATPase phospholipid transporting 9A)
- SOD1 (superoxide dismutase 1)
- PPP1R2B (PPP1R2 family member B)
- WTAP (WT1 associated protein)
- MT-ND4 (mitochondrially encoded NADH dehydrogenase 4)
- NBEAL1 (neurobeachin like 1)
- NHLRC3 (NHL repeat containing 3)
- YDJC (YdjC chitooligosaccharide deacetylase homolog)
- ADAT1 (adenosine deaminase tRNA specific 1)
- ZNF581 (zinc finger protein 581)
- SLC25A36 (solute carrier family 25 member 36)
- SLC38A12 (solute carrier family 38 member 12)
- STMN1 (stathmin 1)
- CCDC158 (coiled-coil domain containing 158)
- MXRA7 (matrix remodeling associated 7)
- RELB (RELB proto-oncogene, NF-kB subunit)
- OTULINL (OTU deubiquitinase with linear linkage specificity like)
- JPT2 (Jupiter microtubule associated homolog 2)
- ATP5IF1 (ATP synthase inhibitory factor subunit 1)
- FGFBP1 (fibroblast growth factor binding protein 1)
- LCMT2 (leucine carboxyl methyltransferase 2)

Link: https://pubchem.ncbi.nlm.nih.gov/compound/4253236
